Gene list: GSE229698_1_v_2_traf7_mouse
Species: Mus musculus (genes given as human orthologs)
Database: Harmonizome dataset RummaGEO Gene Perturbation Signatures
Description: wt rep mouse embryo developmental stage e9.5 wild type none vs traf7 gloko rep mouse embryo developmental stage e9.5 global knockout none (RummaGEO, )
Study: GSE229698
Link: https://rummageo.com/term-search?q=GSE229698
Set type: gene perturbation
Association: gene-gene perturbation associations by differential expression of genes across RNA-seq samples from NCBI GEO
Measurement: gene expression by RNA-seq

Increased expression (443):
MGARP, RPS6KA5, PGM1, MTR, RNF213, ARHGAP29, LAMC1, GOLGB1, TMEM245, RGS17, GK5, PLEKHA2, LRRFIP1, ERRFI1, TPD52, SRRM2, GLS2, PLOD2, EPG5, AGL, VPS11, JADE1, SORL1, RAD50, KIF13B,
CEP350, BBX, ASAH2, TICAM2, BAZ2B, ATP2B1, TRIP12, ATRNL1, IGF1R, UTRN, ANKRD17, KTN1, UGCG, CCSER2, AFTPH, UBR5, KDM7A, HUWE1, NOTCH3, PPP1R12A, FLNA, PURA, DGKH, DYNC1H1, MED13,
VPS13A, FANCD2, PGK1, CKAP5, LPP, TMEM45A, CPEB4, GYS1, WDR54, CBLN3, DCHS2, FNDC3B, VPS13B, PDIA4, SLC2A3, MAGED1, PRELID2, PRXL2A, PKP2, HECTD2, BRWD3, ADAMTS9, SCAMP1, TNKS, PCLO,
ATP7B, RELL1, OPA1, PHF3, PRRC2C, SF3B1, PPP1R9A, ZDHHC9, HJURP, DIAPH3, ARFGEF2, PRICKLE1, TMEM87B, RMND5A, FNIP1, MED12, FAM114A1, MYH10, KIAA1671, IGFBP3, PLCB4, MYH9, CYP20A1, PDK3, C1GALT1,
DST, HECTD4, BAIAP2L1, LRATD2, CHD6, USP34, GAD1, COX4I2, TMEM135, LPIN1, NAMPT, EPHA4, KIF4A, ZKSCAN7, MROH1, LDHA, SLC5A3, FREM2, NFKBIZ, WRN, DNM1L, RSBN1, RAB39A, AKAP9, VPS13D,
DDAH1, GTF3C1, TMEM175, FAM162A, ABHD18, MPP2, STK10, APPL2, VCL, LAMB1, INSR, MAP2K1, SYPL1, PER2, EGLN3, RALGAPA1, ATG4C, COPA, KIAA0586, MAGT1, RECK, F2R, PRRG3, ZMYND8, SOAT1,
PIGG, ERO1A, PCSK5, SAMD4A, SERPINE1, TENM3, RALGAPA2, CPA6, CCDC126, RCOR1, OPTN, PDK1, PTGR2, GPC4, PALM2AKAP2, SPTBN1, PALS1, EP300, DDB2, MAP3K1, DOCK7, PLS1, SHROOM2, ATG2B, ZNF652,
CTC1, COG6, DGAT2, SLC38A4, DLG1, TIPARP, PRKAB2, TPR, FAM169A, LAMA5, OSBPL8, HACD4, B3GAT2, TEAD1, ANKZF1, USP9X, PIGV, CLCN3, MGME1, TBL2, TM9SF2, RETREG1, BSG, NUDT14, MUC2,
EPM2A, PCGF5, ZNF654, CCDC136, TJP3, HK2, GBE1, TLN1, CLTC, DHX34, GRB10, ASH1L, GAS2L3, PCM1, TET1, KDM5A, STT3B, KAT6B, SLC25A11, USP28, TBCEL, TCEANC, BNIP3L, NPAT, FBXO8,
TPI1, ZNF473, SOX6, PRPF8, MON2, PPME1, TNKS2, TJP1, RICTOR, PTBP3, ZNF185, ADAMTS12, RGS9BP, JMJD1C, PLXNA2, LTBP1, BMPR2, SETD2, UPP1, CPNE3, ACER2, BTC, SMARCA1, CENPF, CCDC47,
NFAT5, FOSL2, NBEAL1, METTL27, SMAD4, ASPH, PALLD, EXOC6, FNDC3A, VWF, INO80D, EZH1, ATP6V0A1, PROSER2, PFKP, VLDLR, SLK, SLC12A6, OLFML2A, MAP3K9, ANK3, IGF2R, SNX14, ITPR3, PXDC1,
LRRC8B, FAM184B, FLRT3, AP1G2, DMXL2, SBF2, ATP8A2, CERS4, RNF181, CLXN, GOLGA4, ALG6, SLC1A6, TFPI, PLS3, PLXNA3, KIT, CMTM4, VPS13C, STC2, CENPE, PEAK1, MBOAT2, RREB1, NFATC2,
COLEC12, FN1, KDM3A, IGSF3, KANK1, FAT1, DOCK9, ALDOC, ITGA6, RSBN1L, RSF1, LMBRD2, HSP90B1, PPP2R3A, UBR4, CHD2, KRT19, HDIP1, NCOR1, SUN1, PARD3, BAZ2A, MAST4, BMP8B, OTUB2,
NIPBL, SOSTDC1, UBR3, SLC2A1, ITGAV, DHRS7, KLHL24, LRP6, MTNR1B, CARD14, SDR42E1, HMMR, SMTNL2, JMY, AKAP13, ZDBF2, LONP1, MKI67, NOL4L, RLIM, FAM114A2, TICRR, ZNF106, CD200R1, KHNYN,
GPR158, FLNB, PGAM1, SAMTOR, CHST11, SPTAN1, ALDH6A1, ECPAS, ELMO3, ADD3, RBMS3, NEXMIF, KMT2A, ASCC3, IQGAP1, DIPK2A, NUP205, GLG1, ETFRF1, CTNND1, WNK1, PTPN13, COPG1, AMOTL2, P4HA2,
KDM4B, DNAJC16, MYCBP2, RLF, NEMP1, CPD, ST3GAL1, FLVCR2, FOCAD, TAOK1, IKZF2, FBXL20, PYGL, ATP8A1, CD164, MGA, AFF4, ATP11B, PLEC, SVEP1, ABCD4, SP1, ZNF318, CDCP1, RNF217,
GRHPR, BLTP1, SMG1, SLC37A4, KIFAP3, NEK1, GTPBP2, LRBA, USF3, LRP2, FRAS1, SUCO, BMPR1A, ITPR1, TAB3, EGLN1, SLTM, ETS2, DYNC2H1, EIF2AK4, GFPT1, SFT2D2, SRPK2, ARFGEF1, BOD1L1,
AP3B1, NADSYN1, AFDN, MTHFD1L, BNIP3, REEP1, PFKL, ZNF292, ARMH4, DPY19L4, SLC4A4, NIPAL3, PRXL2C, SYDE2, KMT2C, EP400, TBC1D4, SFMBT2

Decreased expression (446):
AAGAB, AARSD1, ABHD8, ACIN1, ACOT7, ACTR1A, ACTR1B, ADAMTSL4-AS2, ADGRB1, ADPRH, AEN, AFG2B, AK2, AKAP1, AKT1, ALAS1, AMBRA1, ANAPC2, ANKRD2, ANKRD40, ANKRD54, ANTKMT, AP1M1, AP1S1, AP2S1,
AP3S2, AP4S1, APBA2, ARF6, ARFGAP2, ARHGEF7, ARL6IP4, ARVCF, ASB6, ATXN7L3, ATXN7L3B, BACC1, BAG1, BASP1, BCL7A, BOD1, BRF1, BRPF1, BTBD10, BTBD17, BUB3, C16orf89, C9orf78, CALM3, CAMK2N2,
CBX2, CBY1, CCAR2, CCDC124, CCM2, CCND1, CCNL2, CD2BP2, CDC20, CDC37, CDCA3, CDCA8, CDK11B, CELF3, CENPM, CHMP6, CLEC2L, CMTM3, COA3, COA7, COG1, COIL, COMMD7, COPS7B, COPZ1,
COX5B, CPSF4, CPSF7, CRABP2, CRCP, CS, CSK, CTBP1, CUEDC1, CXXC1, CYTH2, DAXX, DBN1, DCAF15, DCTN6, DDX27, DDX39B, DDX5, DEGS2, DENND2A, DESI1, DIS3L, DLST, DNAAF2, DNAJB1,
DNAJC9, DPCD, DPT, DPYSL4, DRAP1, DXO, DYNC1LI2, DYNLL2, E2F1, EDF1, EEF1D, EFNA2, EGLN2, EIF2B2, EIF3G, EIF4A1, EIF4A3, EIF4E2, EIF4H, ELMO2, EMG1, ERCC1, ERCC8, ESS2, EVC,
EWSR1, FABP5, FAM110A, FAM110D, FAM168B, FAM181A, FAM181B, FAM220A, FAM89A, FAM89B, FHDC1, FMNL3, FOXF2, FUBP1, GAR1, GATAD1, GBA2, GDF11, GJA4, GNA11, GPRIN1, GPS2, GPSM1, GTF2F1, GTPBP1,
HDGFL2, HES5, HES6, HEYL, HNRNPA1, HNRNPC, HOMER3, HP1BP3, HSPA12B, HTR1A, IBSP, ID3, IFT22, IL19, ILF2, ISCU, KAT14, KLF2, KLHDC4, LHFPL4, LIMD2, LIMK1, LMNB1, LRP3, LRRC4,
LRRC59, LSM14B, LSM2, LSM4, LSP1, LYPLA2, LYSET, LZIC, MACROH2A2, MAP7D1, MAPK8IP1, MBD3, MCL1, MCTS2, MEAF6, MED22, MED27, MED28, MEIS3, MEPCE, METRN, METTL1, MEX3B, MGAT4C, MGAT5B,
MIDN, MINAR2, MLLT1, MON1A, MORC1, MRM3, MRPL28, MRPL34, MRPL35, MRPL39, MRPL4, MRPL54, MRPL55, MRPS11, MRPS26, MSL1, MSRA, MTA2, MYB, MYMK, MYOD1, NAA10, NAA60, NANS, NAXD,
NCK2, NCOA5, NDE1, NDUFA10, NDUFA12, NDUFA2, NDUFAF8, NDUFB7, NES, NEUROG1, NEUROG2, NF2, NHERF2, NKX2-8, NNAT, NOB1, NOS3, NPPC, NPRL3, NQO2, NR2F6, NRF1, NSFL1C, NT5C2, NT5M,
NUDT21, NUDT3, NUTF2, OCEL1, OGFR, OTUB1, OTUD3, PABPN1, PAK1, PATZ1, PCBP4, PCYT1A, PFDN6, PGAM5, PGBD5, PHAX, PHB2, PHC2, PHF1, PHF23, PHLDB1, PHYHIPL, PI4K2A, PIAS3, PIF1,
PIMREG, PITPNA, PJA1, PLEKHM2, PLEKHO1, PNKP, POLDIP3, POLE3, POLR2J, POLR3D, PPP1R35, PPP1R37, PPP2R2D, PPP2R5D, PQBP1, PRADC1, PRKACA, PRKAG1, PRKRIP1, PRPF3, PRR14, PRR22, PRR29, PRR3, PSMB6,
PSMB7, PSMC1, PSMD9, PSME3IP1, PTMA, PTOV1, PUF60, PXYLP1, PYCR2, PYCR3, PYGO2, PYM1, R3HCC1, R3HDM4, RAB11FIP3, RANBP3, RBM25, RBM8A, RGS12, RHBDL3, RHOB, RNASEH2C, RNPS1, RPF1, RPIA,
RPL27, RPRM, RTCB, RTF2, SALL2, SAP30L, SARS2, SART1, SBK1, SECISBP2, SEPTIN1, SF3A2, SF3B4, SFR1, SFSWAP, SH2B2, SH3GLB2, SHF, SIAH3, SLC25A29, SLC25A3, SLC39A6, SLX9, SMARCD1, SMARCE1,
SMDT1, SMOX, SMPD2, SMPD3, SNAPC5, SNRNP70, SNRPA, SNRPC, SNRPG, SNX11, SOX3, SPMIP6, SRPRB, SRSF4, SRXN1, SSBP3, ST3GAL3, SUMO2, SURF6, SVBP, SYDE1, SZRD1, TACO1, TAF15, TAF1C,
TAGLN3, TATDN2, TCF3, TCHP, TEAD2, TECTA, TEDC2, TERF2IP, THOC5, TIMM22, TIMM29, TIMM50, TLNRD1, TMEM151B, TMEM158, TMEM43, TP53INP2, TPRG1L, TRAF7, TRAFD1, TRIML1, TRMT61A, TSFM, TSLIG3B, TSR3,
TSSC4, TTBK2, TUBB4A, TUFM, TWF2, TXN2, U2AF1, U2AF2, UBAC2, UBE2E3, UBE2G2, UBE2R2, UBE2S, UBTF, UCK1, UFD1, UPF3A, UQCR11, USF1, VASH1, VPS4A, VPS72, WDR4, WDR5, WDR53,
WDR6, WDR82, WRAP73, WSB1, XRCC1, YWHAG, ZBTB17, ZDHHC7, ZFTA, ZFYVE28, ZGPAT, ZMAT5, ZNF146, ZNF219, ZNF385A, ZNF428, ZNF48, ZNF574, ZNF628, ZNHIT1, ZNRF1
